Anastrozole_NCI-H1573
Homo sapiens, Harmonizome dataset Tahoe Therapeutics Tahoe 100M Perturbation Atlas

Anastrozole perturbation in NCI-H1573 cell line (Tahoe Therapeutics)

Set type: drug perturbation
Association: gene-drug perturbation associations by differential expression of gene following drug perturbation
Measurement: gene expression by RNA-seq

Increased expression (100):
HSP90B1, CXCL8, HSP90AA1, PABPC1, MCL1, MYH9, ARIH1, GRAMD1B, PKM, INTS6, RPS3, GAPDH, HSP90AB1, HYOU1, HOMER1, EIF1, HSPA8, RPS12, ENO1, HIVEP2, MT2A, SRRM2, AREG, DSCAM, GOLGB1,
CEMIP, PPP1R15A, MSN, LOC112694756, RPL37A, NFKB1, FTL, HNRNPA2B1, ZSWIM6, NSUN6, HSPD1, RPS2, PLEC, RPS6, RPL3, BRD2, PTMA, KCNMA1, MYOF, RPS8, DNAJC3, APLP2, RPS17, PDIA3, TNFAIP8,
SLTM, TPI1, SLC38A2, EXT1, ACTG1, SIK3, MYO1E, NQO1, CALR, EGR1, EEF2, HNRNPH1, BMP6, RPL31, SEMA3C, RPS27A, TPM3, CEACAM5, PCBP2, NFE2L1, HNRNPA1, NAP1L1, DSPP, SAMD4A, SLC9D1,
CAPZA2, DNAJA1, KTN1, HUWE1, FOS, RPL7, PYGL, BNIP3L, RPL11, MYL6, VPS72, DNAJC5, EIF4G1, EEF1G, RPL23, AKAP12, ABL2, ATF6, PDIA6, JUN, RACK1, RPS27, MAP3K13, ASPH, IER2

Decreased expression (100):
ERO1A, TXNRD1, OSMR, NAMPT, PTPRM, GPRC5A, LRP1B, DDX17, SEMA4B, EFNA5, RAB27B, ZMYND8, NDRG1, TMEM165, H1-0, CAV1, PTGS2, RICTOR, CYP24A1, PTPN12, BRWD3, ANXA2, FAM13A, PDE4D, ACSL3,
TBC1D22A, BRWD1, PATJ, ZMYM2, FTH1, GPC6, NGLY1, KCMF1, SCD, TMSB10, RBPJ, BIRC6, AKR1C1, ARID2, ANKRD10, ARHGAP32, VOPP1, CES1, TPD52, LAMC2, NPC1, KANSL1, WDR45B, RIN2, TMTC2,
KDM2A, FHIP1A, AHNAK, NCOA3, RNF145, NT5C2, ITFG1, MAP3K5, MGAT4C, RASA2, UVRAG, LGALS12, BTG1, BMPR2, LAMA4, MAP3K2, STAT1, SLC7A11, STRN3, PARP14, ELF2, PPFIA1, UBE2D3, OGA, CAMTA1,
PDE8A, SREBF2, PPP2R2A, ZFAND6, PCED1B, NRIP1, MT1X, NDE1, ANKRD12, LANCL2, RNF19A, AGAP1, SLMAP, RAP1B, SBF2, TSC22D2, PUM2, GM2A, ARFGEF2, CAB39, TENT5A, FRMD4B, TLK1, IGFBP5, RAB1A
